ITGAX
Homo sapiens, Harmonizome dataset LINCS L1000 CMAP CRISPR Knockout Consensus Signatures

integrin, alpha X (complement component 3 receptor 4 subunit). This gene encodes the integrin alpha X chain protein. Integrins are heterodimeric integral membrane proteins composed of an alpha chain and a beta chain. This protein combines with the beta 2 chain (ITGB2) to form a leukocyte-specific integrin referred to as inactivated-C3b (iC3b) receptor 4 (CR4). The alpha X beta 2 complex seems to overlap the properties of the alpha M beta 2 integrin in the adherence of neutrophils and monocytes to stimulated endothelium cells, and in the phagocytosis of complement coated particles. Two transcript variants encoding different isoforms have been found for this gene. [provided by RefSeq, Nov 2013] (NCBI Entrez Gene Database, 3687)

Link: https://ncbi.nlm.nih.gov/gene/3687
Set type: gene perturbation
Association: gene-gene associations by differential expression of gene A following perturbation of gene B
Measurement: gene expression by L1000 assay

Increased expression (249):
CASP10, RPS4Y1, WASHC4, DEFB1, MAGEA3, SNX10, CDCA4, EIF5A, GNAI1, KYNU, CAMK2N1, CLDN10, TFPI, COG7, S100A7, TFAP2C, MUC16, HS2ST1, SNAP25, CSGALNACT1, SPON1, TMSB15A, TNFSF10, IGF2BP3, HAL,
DNAJA3, KLK8, MYH10, DHTKD1, MAL, SYT1, H2AC25, LAPTM4B, HOXB2, PROM1, FZD6, VNN1, CPD, ASRGL1, CASP8, CPOX, CP, DLK1, SHROOM2, CD99, CASP2, COL15A1, IARS2, RNF144A, ARPC5,
TADA2A, MYRF, GCH1, HHEX, SSX1, SHTN1, CKS1B, NOTCH2, SLC15A2, HOXB7, HOXB6, SYNGR3, CRIP2, GNPTAB, DAPK1, ADM, GCA, GPRC5B, EIF1AY, EFHC1, NID1, MT1F, RAB11FIP2, PRKACB, CPM,
KDM5D, F3, COPA, PUF60, SOX17, HDAC9, MYO1C, LACTB2, PRKAR2B, COL4A5, LY75, CYP2E1, DPYD, DNAJC6, ITGA4, PRIM1, FGB, SLC30A1, CTSS, SORD, FOXC1, POLR2D, KRT1, ASH2L, HILPDA,
KCNJ16, AIM2, ACP3, CEP57, RADX, PRSS21, DNTT, CARHSP1, SLPI, AFF1, PLAGL1, IGFBP5, CARMIL1, BICC1, KAZN, TNFAIP2, CHEK2, GNS, PDE8A, GLDC, LINC00623, SMCHD1, DMXL1, TKTL1, SLC35A5,
F13A1, RPS5, ARFGEF1, ORM1, TARBP1, NAAA, CSRP3, SCN3A, AKAP12, SELL, CLDN1, LPAR6, OLFM1, HMG20B, VCAN, ADGRG6, CLMN, ITGAE, TIA1, HLTF, ZNF518A, CADM1, MAGEA12, DPY19L4, SPA17,
TRMT2B, RRM2, ADPRM, TNFSF4, ARG1, FGF13, ATP2B4, CLGN, MNS1, GAD1, ALG13, JPT2, CFH, RBM3, LANCL1, RDX, HOXC6, PHACTR4, NUDT4, MME, SINHCAF, ITIH2, UTRN, FGA, TMEM106B,
CHN2, UQCRC2, C5orf15, CRIP1, MARCHF1, CUL4B, AOX1, CPS1, CRYBG3, MYB, TYRP1, F2R, MT1G, PDE2A, AGTR1, PDGFC, CD300A, CCNB1IP1, NIBAN1, GREB1, EXTL2, NME5, DNAJC12, CPVL, SSR3,
HMGCS1, ACSM3, GYPC, ERLIN2, GULP1, CAV2, MON2, LAMC1, IL15, PHF20, ACTB, CASP1, TRIM38, UGP2, TMEM168, ESYT1, CD46, HCRT, LIMS1, GRB7, CEP68, KRT10, ZNF652, FAM111A, RAB13,
L1CAM, TRH, NUP37, RARRES1, SERPINB2, CFB, MT2A, HUWE1, DCK, KIF20A, GRHL2, PDK1, ANKS1B, MSLN, HSPA12A, ITGB3, GAS7, PECR, CYP3A5, LAIR1, TRAM1, ID4, DHRS9, CRLF3

Decreased expression (249):
XIC, SERPINB5, AK1, RFTN1, CHI3L1, PTGS2, TIMM22, CXCL14, LGALS4, POSTN, SPRY2, SLC38A1, AUTS2, CEACAM6, NOTCH1, CD320, COL6A3, THBS4, TFF3, AMDHD2, TM4SF1, TNNC1, CYP4B1, CACNA2D2, LSM5,
IGFBP4, GPRC5A, STUB1, IGFBP2, MBL2, CRABP2, AGR2, ACSL5, MGP, FABP5, CCL19, POLR2I, LIMCH1, SH3BGRL3, TIMP3, NEBL, AOC1, NPEPL1, CA12, MET, AREG, PTPRE, FABP4, PLXNA1, ADGRF5,
ZIC1, CLTB, PLXNA2, GPX2, KCNE4, MMP1, BASP1, HTRA1, ABCC3, PTK2B, RNASE1, SPINK4, PTPRK, CNTN1, STC2, DDAH1, MYBPC1, CD79A, BTG2, DIPK1A, ASPN, NAV2, KRT20, POU2AF1, VASP,
SFRP4, SPINK1, CTSE, MUC2, CAPN6, MB, COL16A1, DKK1, MFAP5, LAMP3, TPM2, MTUS1, CST7, ZNF423, ARPP19, IGFBP6, SRC, SPIB, SPINT2, RCAN1, REG1A, SFTPA2, CTSZ, PLAAT3, HBEGF,
IFRD2, TAGLN, CDH11, CRYAB, DSG3, FBN2, SFTPD, KLHL41, EPB41L4B, PKM, CCN2, PAX5, SFTPB, SPATA20, LHFPL2, CD9, REG1B, EFHD2, P3H2, ITPKB, ATP6V1D, ZFP36, EPHX1, ELN, CSRP1,
NUPR1, CST1, FIS1, CTSD, COX7A1, LAMB3, PRODH, SQSTM1, TXNL4A, MIR22HG, PLAT, TESC, IFIT1, PRSS3, LPCAT1, EFEMP1, CXCL13, TTN, ODC1, ADIRF, NDRG4, MMP9, CCL21, NSMF, TCL1A,
CDV3, PTGDS, TNNI2, JCHAIN, FMOD, PGF, MMP3, MALL, MICAL1, PLS3, APOD, S100A2, PCP4, IL1RN, TGFB1I1, MXRA8, RGS13, LYZ, C3orf52, ACTA1, MEOX2, S100A14, COXFA4L2, KCNK12, OLFM4,
CLIP2, SRPX, CTSH, NIP7, NEDD4L, SMAD7, METRN, DPEP1, PPP1R3C, LIPG, PLEK2, ST3GAL5, PDLIM5, TNNI1, PCOLCE, FLNC, PTPRCAP, CAMP, CNBP, MAP7D1, NFATC3, TBC1D4, LSR, RGS5, COL17A1,
CCNA2, TACC2, CELF2, BAG1, GJA1, TNNC2, INHBA, FABP1, ATP1A2, BIN1, CDH17, CRABP1, UCHL3, IL7R, CTNND1, PDLIM4, HPGD, COX17, TPI1, ZNF580, GAREM1, BGN, RAB15, MKNK2, TSPAN8,
GATA6, PDLIM7, RGS4, FST, VIL1, ID3, CHAC1, TES, SPOCK2, WDR7, GPD1L, GEM, LOXL1, GPNMB, ECM1, NDUFS8, TNFRSF12A, SERPINE2, FCGRT, KMT2B, PLEKHA5, GATAD2A, MYL11, SPTB
